Organism: Homo sapiens
Source: Harmonizome dataset Carcinogenome Chemical Perturbation Carcinogenicity Signatures
Set type: small molecule perturbation
Association: gene-small molecule perturbation associations by differential expression of gene following small molecule perturbation
Measurement: gene expression by L1000 assay

Increased expression (2):
KDM5A, GSTM2

Decreased expression (6):
BIRC2, TRAPPC3, SLC35F2, MT1X, BID, CHIC2

Set: CRCGN015_HEPG2_48H:K17
isobutyraldehyde 33.93 um perturbation at 48 h in HEPG2 (Carcinogenome)
